CL-82198
Homo sapiens, Enrichr library LINCS L1000 Chem Pert Consensus Sigs

Set type: genes differentially expressed after treatment with a drug or compound
Resource: https://maayanlab.cloud/sigcom-lincs/#/Download

Up-regulated or higher (243):
MST1 TRPV2 APOBEC3G LRRC41 LPXN ADH5 C3 PLSCR1 CRABP1 PTTG1 GDF15 ATF5 KCNS3 AKR1B10 ITFG1 RBM15B CHN2 LDB2 TASOR SCAF4 GRB14 CCNB1 NCOA6 SLC38A6 GABRE
SLC35D1 TNC FDX1 MT2A TPBG DNAJA3 BAD CXCL12 EREG UGT2B15 APOA1 PRC1 EIF5 ZWINT RAB13 AKR1C1 SERPINE2 CLPX RBMX PRMT2 CCL21 CNPY3 SLC11A2 POU2AF1 KPNA2
IGFBP2 MS4A4A SLC3A1 IL7 ELOVL1 CD79A KLK6 TMT1A GGH HHEX GEM MED17 SINHCAF TSPAN7 COA3 NETO2 GREM1 HIRA GSTO1 ARL6IP1 PLK1 CHD8 BFAR CPB1 PCLAF
RUFY3 SELENOT SLC39A8 UGT2B17 GEMIN6 SCGB1D2 CTNND1 NQO1 OBSL1 PSMD3 THAP7 BAZ1A SGK1 IPO13 HMGB2 SNRPG SMAGP ABCB6 MED28 SOCS2 ACP5 CCNA2 CTSH HMG20B S100A8
KRT7 MNDA MCOLN1 RAB40B HMGCS2 NASP ZNF281 SLC37A4 YWHAH PARP2 CKS2 IGFBP5 SAP30 ZNF263 LTF ANPEP GLOD4 CDK14 CLEC11A RAD54B HLA-DOB DNMT1 SORBS2 ST6GAL1 CFI
CCNB1IP1 APEX1 CPA3 FAP LMNB1 C4BPA NR2F2 MET RAD23B KYNU PPP2R5E FOXD1 DRAM1 GLIPR1 CCL19 JCHAIN BEX1 NCOA4 TOP2A TAF4 TGFBI STMN1 CEBPZ CD69 MSH2
PAX5 GPHN SPTSSA MAGEA3 SCGB2A1 S100P SLCO3A1 CLIC2 CRKL KCNJ15 TIMM9 P2RX5 GABRP KIAA0753 AKR1C3 TOX IGSF6 AKR1C2 NPY1R HMGB3 DHRS3 UGT2B28 MRPL57 CDC42 MKI67
PSRC1 CD27 IGFBP4 CCNB2 ALCAM SERPINA1 ITGA4 CYP2A6 BBOX1 SATB2 ITGBL1 SLC16A1 DCPH1 PDE8A RRM2 CD200 LPAR6 TLE4 FMO3 TIMM13 ID3 TEX10 HSPA4 BLNK CDH2
WNT5A CDC20 PDGFC AGTR1 GPNMB TIMP3 TLR4 PLIN2 MRPL40 PCP4 GINS1 OSBPL11 MMP9 FKBP1B MAIP1 CDC25A CYP1B1 POLG2 MT1F TBC1D9 FGF13 ITIH3 RESF1 STK17A TUBB6
ESR1 FUCA1 PNN KAT6B PCNA CPS1 JMJD6 TRMT112 MTMR4 SAMSN1 PFN2 MAGEA6 PIGV LMO2 NPY AHR FGB YTHDF1

Down-regulated or lower (245):
AAMDC, ABCD3, ABHD2, ABLIM1, ACAT2, ACBD3, ACTA2, ACTB, ACTG2, ADAM8, ADGRG6, ADO, AGR2, AHNAK2, ALDH6A1, ANOS1, ANXA3, APOBEC3A, APOD, ARG2, ARHGAP29, ASNS, ASS1, ATF4, ATP10A,
ATP10B, ATP11B, ATP1A2, ATP2A2, ATP6V1D, ATP6V1G1, BCAT1, BCL3, BET1, BEX3, BMP5, BTG2, C2CD2, CALML3, CASP10, CCDC86, CCN1, CCN2, CD9, CDC42SE1, CFD, CHAC1, CHRM3, CKAP4, CKM,
CLC, CLGN, CLNS1A, CLU, COG5, COQ8A, COXFA4L2, CRCT1, CREB3L1, CRIP1, CRIP2, CSF2RB, CSRP1, CTH, CTTN, CYP26B1, CYP51A1, DACH1, DAP, DDAH1, DDIT4, DEGS1, DHCR7, DLD, DMBT1,
DNAJB1, E2F2, EEF1A2, EIF2S3, ENPP4, EPB41L3, EPHB3, EPPK1, EPS8L2, ETV5, F3, FAH, FAM107A, FASN, FBLN5, FDPS, FLG, FLNA, FOXC1, FXYD6, G0S2, GADD45A, GCNT3, GJA1, GPM6A,
GPM6B, GPX3, GSTM3, GUK1, HEBP2, HMGCS1, HSPB8, ICAM1, IER2, IFI27, IFI6, IFITM1, IFNGR1, IFRD1, IL32, IL33R, ITGA2B, KDELR3, KIF21B, KLHDC10, LCP1, LPP, LRRN3, LTA4H, LTBP3,
LXN, MAN2B1, MAP1LC3B, MBNL2, MBOAT7, MBP, MCCC1, MGLL, MICAL2, MLPH, MMD, MMP10, MSMO1, MUC5AC, MX1, MYBPC1, MYO5C, MYO6, NAMPT, NDUFV1, NEDD9, NELL2, NFATC3, NFIB, NKX3-1,
NPR3, NQO2, NUTF2, NXN, OAS2, OASL, PAPSS2, PCSK1N, PDLIM1, PDZD2, PDZD8, PELI1, PF4, PFKFB3, PHGDH, PIP5K1B, PKIA, PLA2G2A, PLBD1, PLD3, PNMA8A, PODXL, PON3, PPBP, PRB3,
PRKACB, PRKAR2B, PSAT1, PSPH, PTGS1, PTPRE, PTPRZ1, PTX3, RAB11FIP1, RELB, RHOF, S100A10, S100A11, S100A2, SAMD4A, SEC14L1, SELE, SELENOP, SERPINI1, SH3TC1, SLC12A2, SLC25A37, SNAP25, SORBS1, SPOCK2,
SPRED2, SPRR3, SPRY1, SPRY4, SRC, SRPX2, STATH, STEAP1, STXBP2, SULT1C2, TAGLN, TAGLN2, TCEAL9, TESC, TGFBR3, THBS1, THBS4, TJP2, TM7SF2, TNFAIP2, TNFRSF10B, TNFRSF1B, TNIP1, TNNC1, TRIB3,
TSPAN13, TSPAN3, TSPO, TUBB2A, TUBB2B, TUFT1, UCHL1, VPS28, VPS72, VWF, WFDC1, WIF1, WWC1, XPNPEP1, ZEB1, ZIC1, ZNF185, ZNF331, ZNHIT6, ZYX
